AE-19-ZK31_0.01uM
Homo sapiens, Harmonizome dataset NIBR DRUG-seq U2OS MoA Box Gene Expression Profiles

Dose=0.01uM, Prinomastat, Angiogenesis Inhibitors;MMP-9 (Gelatinase B) Inhibitors;MMP-2 (Gelatinase A) Inhibitors targeting MMP2, MMP9, MMP14, MMP11, MMP15, MMP16, MMP17, MMP19, MMP23A, MMP20, MMP27, MMP28, MMP21 (Novartis, 466151)

Link: https://pubchem.ncbi.nlm.nih.gov/compound/466151
Set type: drug perturbation
Association: gene-drug perturbation associations by differential expression of gene following drug perturbation
Measurement: gene expression by RNA-seq

Increased expression (6):
PQBP1 APRT MCM4 TRMT112 TMEM258 UBA52
